Organism: Homo sapiens
Source: Harmonizome dataset CM4AI KOLF21J CRISPRi Gene Perturbation Atlas
Set type: gene perturbation
Association: gene-gene perturbation associations by differential expression of gene A following perturbation of gene B
Measurement: gene expression by RNA-seq

Increased expression (242):
ABCC3, IL5RA, CLEC19A, OR2AG1, KCNJ9, KCNJ5, PAX6, LYVE1, PLCH2, LILRB3, DIRAS3, AZGP1, NOD2, STKLD1, INHBC, TNFRSF13B, CARD18, COLEC10, ADGRE1, DUXB, CD1C, SPINK2, KRT27, TNFSF10, C19orf67,
GPR26, HYPK, AVP, PTGS2, LGALS4, LGALS2, CSNK2A3, PODNL1, MPP4, GAD1, LOC102724877, SLC44A4, HBD, UBE2U, NCKAP1L, GUCY2F, CD68, MAGED4, TCP11, NUDT18, DLL4, COPZ2, GNRHR, STAP1, FAM90A26,
LOC128125816, MYH6, MYH1, SPATA31C2, TMPRSS4, WDR64, TREX2, FCMR, LY6H, PRDM7, SDR16C5, SEPTIN14, CFAP119, SPMIP1, CIMAP1B, C20orf204, H4C14, LHFPL7, CFAP107, DNAAF6, TERB1, CABCOCO1, RTL9, CNTN6, PRG4,
LRRC72, MAL, NXPE1, PTGDR2, IRF8, CCDC17, TMIE, ARL5C, SLFN14, DDX43, TBX20, ANXA10, LDHAL6B, LRRC71, C9, ATP2B3, TCF23, PRR18, LECT2, PRRT4, KLRF2, BHLHA9, TLR7, ZNF98, IHH,
SV2B, BTNL3, TSLP, KLF4, HMGCS2, NIPAL4, ALDH3B1, AGXT2, EVPLL, TMEM132E, GP2, KIF4B, SLFN12L, HSPB9, TMEM150B, DES, PCDHGB4, GNA15, CSF2RB, SHOX2, TAT, IL1A, CDK20, HFE, KCNA7,
KRT35, TM4SF19, CCNA1, ADAM18, WNT2, UPK1B, NLRP14, FAIM2, LRRC25, PPP1R14D, CYP4F2, LRRK2, SVOP, PRR35, MESP1, LY96, FGR, ARL13A, CRTAM, GALP, TUBAL3, KCNH3, RNF224, MAGEA12, NEUROD2,
SLITRK6, OR10G3, ICAM5, TAS2R42, LCP2, GRAP2, CROCC2, SMCO3, ZBED6, DHRS9, SP100, CIB4, RHAG, SLC51B, PADI6, CRTAC1, DUT, MAGEA4, CCDC92, RAMACL, MITF, TRIR, PDLIM4, TSACC, AP1G2,
ZNF680, LARS2, SPRY2, SGTA, SH3GL1, ZNF273, HSD17B14, ATXN2, SPON1, GPR37, DHX8, FYTTD1, ARLN, TMIGD1, MTRR, PFKL, ZSCAN2, ZNF557, FGFR3, SLC39A12, SPNS1, PPTC7, LRRC19, STRIT1, SLCO2B1,
TRPM2, FASN, SNTB1, ADRA2A, SYF2, ZNF514, MAEA, SARAF, REEP5, MAP3K14, EPS8L2, TIMM8B, AACS, MINDY2, CHMP7, HS6ST2, H4C1, RDH12, IGFBP4, ART5, XPO6, TXNIP, ILK, ACO2, CIBAR1,
DNHD1, MED13, CNOT12, PGPEP1, SORBS1, EPDR1, NDN, HAP1, SHARPIN, SGK3, GAL3ST1, UNC13D, PSMD8, MGAT2, PRX, RAB18, PACRG

Decreased expression (117):
PCDHGA6, IFIT1, PPP1R42, TET2, CSTF2, CD86, LCP1, AMDHD1, KCNIP3, TTLL9, CHRNA10, PNLDC1, NRSN1, FXYD3, PRAP1, EXOC1L, ZNF610, SAPCD1, MYZAP, ARHGAP15, IL1R1, SPMAP1, MSX1, FAM178B, LBHD1,
TMPRSS11D, LURAP1L, DRICH1, CBFA2T3, EDN1, PDZRN4, EFCAB3, KISS1, SMIM17, NLRC3, KLHL10, EIF4E1B, STRC, FBXL22, GPR12, PATL1, HLA-DPB1, C2, NSUN5, APOLD1, MANEAL, PCDHGB6, TEAD2, EHD3, SERINC5,
RABGGTA, FIGNL1, L3MBTL3, AK4, TIPE3, TMEM81, IKBIP, LIN37, TYMS, TMEM14B, PGBD4, BRICD5, KIF1B, LGR5, COG7, MGAT4C, TLN2, NAMPT, AK1, GLUL, BSN, SLC35A2, RFC4, NEK1, SPATA2L,
CADM2, KCNQ1, SLC12A9, PRKCH, CRLF2, ADH5, IER5L, UGGT1, MARVELD2, MGAT5, FOXO4, COLEC12, ABTB2, TMEM260, EFNA1, YAE1, TRIM65, SNX2, SPOP, BST1, C11orf42, MYH11, INKA1, LRP10, KMT2A,
TMEM164, LRP2, PILRB, SF3A1, OTUD5, SLX4, ZIM3, LEPROTL1, ATP13A3, MAST3, INPP4B, PCYOX1L, DENND5B, TIMM23, NDUFV2, CLEC2L, PALS1

Set: PDK2
pyruvate dehydrogenase kinase, isozyme 2. This gene encodes a member of the pyruvate dehydrogenase kinase family. The encoded protein phosphorylates pyruvate dehydrogenase, down-regulating the activity of the mitochondrial pyruvate dehydrogenase complex. Overexpression of this gene may play a role in both cancer and diabetes. Alternatively spliced transcript variants encoding multiple isoforms have been observed for this gene. [provided by RefSeq, Dec 2010] (NCBI Entrez Gene Database, 5164)
